Organism: Mus musculus
Source: Enrichr library RNAseq Automatic GEO Signatures Mouse
Set type: genes differentially expressed between conditions of a GEO RNA-seq study

Up-regulated or higher (250):
2010001K21Rik Aasdhppt Abca4 Acot3 Acy3 Adck1 Adcy6 Adi1 Ado Adora1 Agtpbp1 Ahsa1 Ak3 Akr7a5 Alkbh2 Ankrd9 Aqp4 Armcx3 Armcx4 Art3 BC003965 Bckdhb Bscl2 Camk1 Cbx4
Ccn4 Ccnjl Cct7 Cdk6 Cebpb Cenpv Chka Chordc1 Ckb Ckmt2 Clcn3 Clpp Cmbl Cntn2 Coq6 Cox7a1 Crybb1 Csdc2 Csf2ra Cxadr Dcun1d5 Ddc Ddt Ddx41 Dglucy
Dhodh Dap3 Dpf2 Dpysl3 Dram2 Dusp1 Dut Edrf1 Egflam Egln3 Ehd1 Eif4a2 Emilin2 Eno3 Epb41l3 Epn3 Erp44 Fkbp4 Fndc5 Furin Fxr1 Gal3st3 Ganab Gde1 Gid4
Gkap1 Gm14567 Gm4518 Gm6316 Gm826 Gm9385 Gnai1 Gpc4 Gpt2 Grcc10 Gstp1 Gtf2a1 H1f2 H4c9 Hacd3 Hars2 Hbs1l Hcn2 Hfe Hnrnpc Hr Hsbp1l1 Hsp90ab1 Hspb1 Hsph1
Htra1 Idh3b Il15ra Inha Ints13 Ints3 Ints8 Isyna1 Itm2c Itpk1 Jun Jund Kcnd2 Kcnj12 Klf15 Klhl21 Klhl23 Kti12 Lpin1 Lrat Lrg1 Lrrc3b Luc7l3 Lztr1 Lzts2
Macroh2a1 Magix Map2k3 Map7d1 Mdga1 Mettl25b Mif4gd Mpdz Mrgprh Mrpl23-ps1 Mrps30 Mrrf Mt1 Mt2 Mtap Mterf2 Mtif2 Naa20 Naa38 Nckipsd Ndfip2 Nectin3 Ocrl Ogn Opn3
Otud1 P4ha2 Pced1a Pcp4l1 Pdia3 Pdia4 Pex6 Phkg1 Pigh Pik3r1 Plekha5 Plekhh1 Plekhj1 Plod1 Pmm2 Pom121 Ppard Ppm1e Ppp1r15a Prcc Preb Prodh Prps1l3 Prss55 Psma1
Ptges3 Pycr3 Rabgap1l Rasl10a Rbm14 Rbm38 Rbm45 Rbpms2 Rfng Rgs7 Rilpl1 Rmnd1 Rnaseh2c Rnf103 Rnf128 Rnf40 Rnpep Rnpepl1 Rp1 Rpn1 Rtn4r Safb Sbk2 Schip1 Scrib
Scyl1 Serpinh1 Sesn1 Sfpq Slc25a13 Slc25a29 Slc30a6 Slc38a1 Slc7a1 Snap29 Sorcs2 Sort1 Spata2 Spryd7 St3gal4 Steap3 Strbp Stxbp6 Sucla2 Suox Syt3 Taf15 Tango2 Tbc1d10c Tecrl
Tgfbr3 Thap4 Them6 Tma7 Tmem131 Tmem33 Tmem35a Tmem50b Tmem70 Tmem82 Tnnt1 Trim7 Trim8 Tsc22d2 Ube2b Unc45b Wdr33 Wdr5 Wdr72 Wdr82 Whrn Wls Wnk2 Xk Zscan26

Down-regulated or lower (250):
Nudt16, Edn3, Ipo5, Cdca3, Tenm4, Krt222, Lbh, Capn3, Abat, Utp20, Vgll2, St8sia1, Lman1l, Pcdhb20, Skap2, Acsf2, Fads6, Gm42927, AW011738, Ankrd10, Pcdhb17, Mybpc2, Rps6ka2, Rab40b, Kcnc1,
Lclat1, Pah, 6430548M08Rik, Mvp, Cnga3, Cacna1h, Muc4, Smarca5-ps, Evc2, Clip1, Myom3, Cfb, Shisa3, Kif26b, Fam13c, Gm45038, Tceal7, Mcm9, Serpina3n, Pcdhb19, Runx1, Bdh1, Me2, Ankrd2, AC149090.1,
Lgi2, Dpp6, Socs2, Acsl6, Shmt1, Tmem150c, Nmrk2, GM10800, Pcdhb14, Armc2, Npr3, Fam124a, Prlr, Zfp704, Myot, Nrn1, Tspan17, Tgfb2, Fstl4, Igsf1, Gnao1, Pcdhb18, Acsm5, Cib3, Ap1s2,
Gm7609, Prkag2, Znf41-ps, Dnajc27, Prkcq, Mark1, Cdh22, Kcnj14, Thbs4, Slc12a5, Reg2, Plcg2, Sorl1, Mgmt, Csprs, GM10040, Tmem196, Ryr1, Slc17a7, Efhd1, Nrap, Rbm3, Slc22a3, Klra9, Akr1b8,
Sema3b, Nrg4, Gpnmb, Prune2, Ntng2, Myh7, Nt5c2, Gm17131, Psmb10, Sh3gl2, Spcs3, Atp8a2, Ttll7, BC004004, Lgals3, Fbxo9, 2310002L09Rik, Ano5, Tnfrsf23, Adcyap1r1, Xirp2, Neurl1a, BC067074, Atp9a, Amot,
Aplp1, Golga4, Prrg4, Hspb7, Ahrr, Erc2, Myrip, Kif1a, Ptpru, Rasgef1a, D430019H16Rik, Wdr31, Dazap2, Gm14412, Irf7, Cyp2b10, Lypd6, Cracdl, Gm43540, Nlrc3, Vegfd, Tdrp, Gm17132, Asb5, Gpx3,
Fam169a, Ppp2r2c, Tmem184c, Cilp, Xpo4, Rhd, Ddah1, Agtr1a, Lrp8, Robo2, Ankrd45, Ankrd1, Pak5, Cpxm2, Srsf5, Fkbp11, Cntn5, Scn4b, Prom2, Nqo1, Nova1, Klhdc7a, Shtn1, Gdf15, Fanca,
Gsta1, Pde11a, Reln, Mtus1, Rnf157, Tmem144, D7Ertd443e, Scd3, Kif5b, Sulf2, Dusp3, Abcb4, Scin, Kif5a, Cds1, Mr1, Kcnk1, Dlgap1, Cast, Atp2b2, Ism1, Amph, Il17re, C4b, Ric3,
Mtus2, Prkg1, B3galt2, Prnp, Amtn, Pcdhb22, Adcy1, Atp2b3, Bnc2, Nopchap1, Ighg2c, Parp3, Cp, H2-Q5, Cpne4, Ccser2, Klk1b26, Sh3rf3, Gas2l3, Prkcz, Lrrcc1, Tmem47, Ninl, Aqp8, Tmem116,
Traf3, H2-T22, Inpp4b, Cdkl1, Cdc42bpg, Cdh4, Ahnak2, Rasd2, Tac1, Cacna2d2, Myo5b, Rtn4, Lcp1, Gpr63, Cnksr1, Cracd, Satb1, Sorbs2, Ttc39b, Mgat5b, Ptprn, Apc2, Gm3052, Amy1, Pde8a

Set: Length-Independent Telomere Damage Senescence GSE95822 1
Study: GSE95822
